# miR-18a Whole embryo Knockout GSE63813

Organism: Mus musculus
Source: Enrichr library RNA-Seq Disease Gene and Drug Signatures from GEO
Set type: genes differentially expressed between conditions of a GEO RNA-seq study
Resource: http://www.ncbi.nlm.nih.gov/geo/

Up-regulated or higher (498):
Lamc1, Taok1, Tnrc6b, Elavl1, Sfpq, Marcksl1, Notch2, Rps2, Tnpo2, Nisch, Hnrnpd, Ptch1, Grb10, Tbc1d16, Eno1, Igf2, Atxn2l, Pabpc4, Papola, Bahcc1, Ube2z, Fdps, Huwe1, Uhrf1, Agrn,
Mapk1ip1l, Nfat5, Htt, Igdcc3, Larp1, Zfhx4, Pxdn, Dip2b, Rcc2, Myh10, Hnrnph1, Pbx1, Scd1, Scrib, Prrc2b, Acat2, Gsk3b, Gcn1, Cdc42, Ptk7, Arhgef40, Greb1, Eif4g1, Tcof1, Sfrp2,
Leng8, Chd4, Prr12, Acaca, Loxl2, Ncapd2, Plxnd1, Notch3, Pbrm1, Dlk1, Dot1l, Zfp609, Kirrel1, Kat6a, Rrm2, Fus, Tmem132a, Pdcd6ip, Utrn, Usp19, Adnp, Uba1, Hnrnpa2b1, Igf2r, Eif2s3x,
Hbb-y, Smarca4, Sqle, Pcnx3, Triobp, Dcaf7, Ptms, Srsf2, Pcbp1, Top2a, Peg3, Smad2, Trio, Amotl2, Tpi1, Srsf6, Fasn, Mcm2, Zfp106, Cad, Gnas, Fam168b, Ftl1, Celsr2, Ubr5,
Chd7, Gapdh, Trp53bp1, Fndc3c1, Col2a1, Ogt, Epb41, Sf3b1, Atp5f1b, Pwwp3a, Aff4, Ccnd1, Numa1, Hnrnpul2, Flna, Phrf1, Snrnp70, Setd5, Ddx39b, Phf2, Fat1, Ywhaz, Setd1a, Slc2a1, Nav1,
Tcf3, Tmpo, Col1a1, Marcks, Kpnb1, Plec, Map1b, Hipk2, Etnk1, Gli3, H1f0, Lrp1, Incenp, Idi1, Prpf8, Bend3, Scube1, Dync1h1, Hba-a1, Rnf44, Safb, Tpm1, Elovl6, Nacc1, Sox11,
Plxnb1, Ep400, Tnpo1, Bptf, Smo, Prrc2c, Nsd1, Dhx9, Ash1l, Zmynd8, Psap, Col18a1, Plagl1, Sec31a, Lmnb1, Ddx17, Add3, Ankrd52, Nucks1, Pprc1, Arglu1, Brd4, Srrm1, Hnrnpa0, Tle3,
Tenm4, Arhgef12, Ncor1, Racgap1, Smarcc1, Pfas, Vangl2, Fgfr1, Hspa5, Slc25a3, Kdm2a, Nr2f1, Tenm3, Cltc, Prtg, Pnisr, Col4a2, Mki67, Zbed6, Hif1a, Col1a2, Txnrd1, Tet3, Ddx5, Tnrc18,
Map4, Spen, Cyp51, Hnrnpl, Fam120a, Sf1, Psip1, Idh1, Son, Dgcr2, Gm7336, Xpo1, Ncor2, Zcchc14, Med13l, Ski, Tubb2b, Hbb-bh1, Map7d1, Rab5c, Lrp6, Tubb5, Khdrbs1, Rcor2, Midn,
Tut4, Rplp2, Ankrd11, Ptgfrn, Ptprf, Nup188, Tmem245, Hmga2, Dock7, Tmsb10, Actb, Cpox, Mdc1, Dnmt1, Cfl1, Ywhae, Pbx2, Zc3h4, Kmt2e, Hmga1, Prrc2a, Ireb2, Mdk, Dchs1, Vim,
Ddx6, Rsrp1, Pum1, Hjurp, Snd1, Zdbf2, Chd1, Fryl, Clstn1, Kif1b, Ubap2l, Actn4, Dhcr24, Ctnnb1, Zmiz1, Brwd1, Msi1, Mid1, Rbms1, Atp6-ps, Tia1, Eif5a, Sulf2, Igf2bp1, Hnrnpul1,
Ddx3x, Ptprs, Atp2a2, Raver1, Anapc1, H2ax, Hcfc1, Herc1, Mrfap1, Dpysl5, Slc25a37, Rbm5, U2af2, Hmgcs1, Ccnd2, Oga, Bnip3, Acin1, Llgl1, Pcbp4, Arhgef17, Smg1, Megf8, Vcan, Msi2,
Bag6, Dicer1, Col5a1, Pfkl, Prdx2, Pdk1, Acly, Igf1r, Gm8113, Dynll2, Ago2, Trim28, Lrrc58, Hba-a2, Hnrnpu, Srebf2, Hspg2, Slc4a1, Polr2a, Fstl1, Syne2, Pdgfra, Ago1, Col3a1, Srcap,
Rad21, Rabgap1, Cpsf6, Kpna6, Arid1a, Zfp462, Scaf11, Gtf2i, Srsf5, Nnat, Cic, Sae1, Nedd4, Tuba1a, Rbm25, Wbp11, Igfbp5, Hsp90ab1, Plxna1, Brd2, Hmgn2, Ntn1, Armcx4, Chd3, Mlec,
Clic4, Canx, Sptan1, Ctnnd1, Slc38a2, Col4a1, Gpi1, Srebf1, Pom121, Ckb, Rplp1, Wdfy3, Lsm14b, Bbx, Supt6, Enah, Ep300, Yeats2, Sox4, Ilf3, Cbx5, Hnrnpm, Fbn2, Pphln1, Tpr,
Rcor1, Cxcl12, Cnot6, Hnrnpr, Tead1, Bcl7a, Anp32a, Adgrl2, Anp32b, Calr, Rai1, Ewsr1, Ywhag, Tmem72, Nktr, Gigyf1, Fn1, Dst, Inppl1, Slc6a6, Rpl14, Mdn1, Macf1, Ddb1, Palld,
Setd1b, Hba-x, Ubc, Rpl13, Scd2, Gm16867, Bmpr2, Topbp1, Herc2, Purb, Usp9x, Thrap3, Eri1, Fubp1, Plxnb2, Raly, Chd8, Kmt2d, Wnk1, Hnrnpa3, Ubr4, Tln1, Fscn1, Map4k4, Naa50,
Amot, Mcm3, Kdm5c, Abl1, Pgam1, Nup205, Eef2, N4bp2, Kdm6b, Pkm, Peg10, Mybbp1a, Gm42927, Rad54l2, Cdc42bpb, Cbl, Mrc2, Baz2a, Maged1, Tcerg1, Cdh2, Eif4a2, Kmt2b, Nes, Espl1,
Afdn, Slc16a3, Rere, Lss, Slc38a1, Cep250, Ttll4, Mest, Plekhg2, Ylpm1, Hmgb3, Rpl27a, Srrm2, Lin28a, Celf1, Hnrnpk, Atm, Hnrnpdl, Notch1, Trrap, Hmgcr, Brd3, Eif4g3, Ldlr, Pebp1,
Taf15, Qki, Tmem131, Prdx6, Hk2, Thbs1, Ipo9, Zfp704, Upf1, Crebbp, Pds5a, Eif4b, Kmt2a, Syncrip, Plcg1, Mib1, Luc7l2, Gtf3c1, Ap2b1, Cnot1, Baz1b, Ptma, Sptbn1

Down-regulated or lower (499):
Rtraf, Pclaf, Abce1, Abcf2, Abracl, Acp1, Actr2, Adh5, Ado, ADSS, Aen, Afp, Ahsa1, Aif1l, Aimp2, Ak6, Akap11, Akr1b1, Amd1, Apoa1, Apob, Apoe, Arcn1, Asnsd1, Atic,
Bccip, Bend4, Bex3, Blmh, Bop1, Btf3, Bzw1, Bzw2, C1d, Ca4, Cacybp, Calu, Caprin1, Capza1, Cbx3, Ccna2, Ccne1, Ccne2, Ccng1, Ccni, Cct2, Cct3, Cct4, Cct5, Cct7,
Cct8, Cd24a, Cd59b, Cdv3, Cebpz, Cfdp1, Chchd3, Chp1, Cldn6, Cmah, Cnbp, Cnn2, Copb2, Cops4, Cops5, Cox6c, Cox7a2, Crnkl1, Csde1, Cse1l, Csnk2a1, Ctsd, Ctsl, Cubn, Cul1,
Cul4b, Dab2, Dars1, Dcaf13, Dcp2, Dcun1d5, Ddx1, Ddx18, Ddx23, Ddx24, Ddx3y, Ddx52, Dhx15, Dkc1, Dld, Dnaja1, Dnaja2, Dnajb6, Dnajc2, Drg2, Drosha, Dstn, Dynll1, Dynlt1f, Ebna1bp2,
Eef1a1, Eef1b2, Eef1d, Eef1g, Ei24, Eif1a, Eif2a, Eif2b1, Eif2s1, Eif2s2, Eif2s3y, Eif3a, Eif3b, Eif3c, Eif3d, Eif3e, Eif3g, Eif3j2, Eif3k, Eif3l, Eif3m, Eif4a-ps4, Eif4g2, Eif6, Elp2,
Emb, Emg1, Eprs1, Ercc6l, Etf1, Exosc9, Ezr, Fabp5, Faf1, Farsb, Fem1b, Flrt3, Ftsj3, G3bp2, Gars1, Gdi2, Glrx3, Glul, Gm10076, Gm10123, Erhrt-ps, Gm10163, Gm10275, Gm10288, Gm10359,
Gm12671, Gm12751, Gm12918, Gm14681, Gm14760, Gm15459, Gm15500, Ubb-ps, Gm2026, Gm20431, Mtrnr2l7, Gm28438, Gm28439, Gm4202, Gm4204, Gm4332, Gm4366, Gm4631, Gm4735, Gm5537, Ppp1ccb, Gm5641, Gm5913, Gm7816, Gm8186,
Gm8355, Rps27a-ps3, Zfp966, Gm9531, Gm9761, Ptges3-ps, Gm9794, Gmfb, Gmps, Gnb1, Gpbp1, Gpc1, Gpc3, Gpx3, Grpel1, Gtpbp4, H2az1, Hat1, Hdac2, Hdlbp, Heatr1, Hells, Hnrnpa1, Hnrnpab, Hnrnpc,
Hsp90aa1, Hsp90b1, Hspa4, Hspa8, Hspd1, Hspe1, Hsph1, Igsf3, Impdh2, Ints14, Ipo11, Ipo7, Ivns1abp, Kars1, Kbtbd8, Kdm5d, Klhl9, Kpna1, Kpna3, Krt18, Krt8, Lamp1, Lap3, Larp7, Lars1,
Lars2, Ldha, Lgmn, Lin7c, Lrrc59, Lsm12, Mad2l1, Mak16, Mcm5, Mcm6, Mdh1, Melk, Metap2, Mmgt1, Morf4l2, mt-Atp6, mt-Atp8, mt-Co1, mt-Co2, mt-Co3, mt-Cytb, mt-Nd1, mt-Nd2, mt-Nd3, mt-Nd4,
mt-Nd4l, mt-Nd5, mt-Nd6, Mtrex, Myh9, Naca, Nars1, Ncbp1, Ndufa9, Ndufaf4, Nhp2, Nifk, Nip7, Nol11, Nol8, Nono, Nop14, Nop58, Npm1, Nr6a1, Nsa2, Nsun2, Nucleolin, Obi1, Odc1,
Ogfr, Ola1, Ostc, Otud6b, P4hb, Pa2g4, Pabpc1, Pagr1a, Paics, Pals2, Pcna, Pdxdc1, Pgk1, Pgrmc1, Phf5a, Phgdh, Plrg1, Pls3, Pno1, Pnpt1, Polr1e, Polr2b, Polr2e, Polr2m, Pop4,
Ppa1, Ppia, Ppih, Ppil3, Ppp2ca, Ppp2r1b, Prmt5, Prpf38a, Prps1, Psat1, Psma1, Psma2, Psma3, Psma4, Psma5, Psma6, Psma7, Psmb1, Psmb5, Psmb6, Psmb7, Psmc1, Psmc2, Psmc3, Psmc5,
Psmc6, Psmd1, Psmd13, Psmd14, Psmd2, Psmd6, Psmd7, Ptcd3, Ptges3, Ptp4a2, Pwp1, Rab7, Rack1, Ran, Rap1a, Rap1b, Rars1, Rbbp7, Rbm3, Rbp4, Rdx, Rfc4, RP23-74O12, Rpl10, Rpl10-ps3,
Rpl10a-ps1, Rpl13a, Rpl15-ps3, Rpl17, Rpl18, Rpl18a, Rpl19, Rpl21, Rpl23a-ps3, Rpl23a, Rpl24, Rpl26, Rpl27, Rpl27-ps3, Rpl29, Rpl3-ps1, Rpl30, Rpl30-ps9, Rpl31-ps8, Rpl32, Rpl34, Rpl35a, Rpl37rt, Rpl38, Rpl4, Rpl6,
Rpl7, Rpl7a, Rpl7l1, Rpl8, Rpl9, Rplp0, Rps11, Rps12-ps3, Rps13-ps1, Rps14, Rps15, Rps15a, Rps16-ps2, Rps17, Rps18, Rps20, Rps23-ps1, Rps27, Rps27l, Rps3, Rps3a1, Rps4x, Rps5, Rps6, Rps6ka6,
Rps7, Rps8, Rpsa, Rpsa-ps10, Rrm1, Rsl1d1, Rtcb, Ruvbl1, Sdhd, Sec13, Selenop, Selenot, Serbp1, Serp1, Set, Sf3a3, Skp1, Slc25a4, Slc25a5, Slc2a3, Slc39a10, Smarce1-ps1, Snap23, Snrpb2, Snrpd1,
Snu13, Snw1, Srm, Srsf1, Srsf3, Srsf7, Ssb, Ssr2, Ssrp1, St13, Stip1, Stt3a, Sub1, Sugt1, Sumo1, Sumo2, Supt16, Taf7, Tars1, Tasor2, Tax1bp1, Tbc1d4, Tcea1, Tcp1, Tek,
Tex10, Thap12, Timm23, Timm8a1, Tmed2, Tmem167, Tmem183a, Tmem97, Tmf1, Tnpo3, Tpt1, Tpt1-ps3, Tra2b, Fam98a, Tspan6, Ttc9c, Ttr, Tuba1b, Txnip, Txnl1, Ube2e1, Uchl5, Umps, Usp14, Usp15,
Usp39, Utp6, Uty, Vcp, Vdac3, Vps35, Wars1, Wdr12, Wdr3, Wdr43, Ybx1, Ybx3, Ykt6, Ywhaq, Zbed6, Zc3h14, Zfp281, Zfp518a, Zfp518b, Zfp719, Zfp850, Zhx1, Zfp260

Study: GSE63813
